# TUBA1C

Organism: Homo sapiens
Source: Harmonizome dataset LINCS L1000 CMAP CRISPR Knockout Consensus Signatures
Set type: gene perturbation
Association: gene-gene associations by differential expression of gene A following perturbation of gene B
Measurement: gene expression by L1000 assay

tubulin, alpha 1c.  (NCBI Entrez Gene Database, 84790)

Increased expression (250):
XIC AZGP1 PHLDA1 CHI3L1 EPHX1 ATF3 SCGB2A1 TIMP1 TARP MMP9 CLU HMOX1 G0S2 DNAJA3 H2BC5 LTF KRT23 SCGB2A2 SCGB1D2 PEG10 TFPI2 ABHD6 EIF5A PFKFB3 CD81
STK10 CDKN1A FTH1 SLC7A5 TNFRSF10B GNG11 H2BC12 TSPAN13 CTSD LGALS3 ADGRG2 CNTN1 HSPA1A RASSF2 ACSL1 ARHGAP29 S100P ROBO1 LXN ABHD4 GADD45A CXCL8 BAMBI SQSTM1 WSB1
TPBG KRT7 SLC39A8 TUBB2B S100A4 LYPD1 AKR1C2 FOSB ADIRF H1-2 CYP4B1 RCAN1 DHDDS APMAP ZFP36L1 PTN DHRS2 ABCA8 BCL2L1 MKNK2 IFI6 CST7 RGCC ALOX15B AREG
SLC7A11 SMURF2 CEACAM6 SGCE KIF1A IER5 STC2 SPP1 GLRX EIF1AX KRT5 TGFBI ARNT2 CD52 IFRD1 KRT81 RABAC1 RNASE1 COCH SYBU SAT1 GPR137B CD40 RGS16 HYOU1
TCTA CFB PDIA4 F3 IL17RB ATP1A2 KRT14 BCAS4 MPPED2 MET MB AKR1C1 HBEGF H2AC6 ITPKB VEGFA LEPROT TCIM YIPF3 DYNLL1 TES GDF15 GPR37 PLIN2 MMP7
PPP1R16B PPP1R15A DDIT4 TUBA4A BRD4 HEY1 ANKRD11 PERP IARS2 NR4A2 S100A11 TIMP4 BCL3 FN1 TBC1D4 PON3 MAP1LC3B SMC1A PLXND1 ALB ITGA3 LGMN FADS3 TSPYL2 TUBB2A
OPHN1 GOLT1B SHC1 PIN1 CD63 ASS1 RAP2A HOPX ZNF721 CALR KDM5A CTSA CMTM6 AHR MYO6 CHAC1 PLK2 LARP6 FABP4 DDA1 IFI27 UCHL1 JMJD6 CEBPB CYB5R2
JAK1 MLPH LIMCH1 IER3 MIR22HG C3 ASPH ITGAV CSTA PLEK KRT18 TSC22D1 COBL LRPAP1 FGG HSPA5 YTHDF1 TGFB1 ZRSR2 USP47 BAG3 SCPEP1 MT1M C1QA EGFL6
NNMT FOXO1 EIF2S3 PDZD2 LRP4 TRIB3 STUB1 TPST2 TMBIM6 OLFML2A ALAS1 TNFAIP6 H1-0 LIMS1 GFPT1 RIN2 BLVRB ARPC1B AUTS2 PIGG SEL1L3 SLC3A2 HPGD PLAAT4 ZNF91
VAV3 NR1H3 STAB1 NGFR IFNGR1 STEAP3 CP ARHGEF2 ADAM9 ITGAM STK17A PTPRCAP SEC62 CD59 TAC1 TTC9 KIAA0319L COMT SWAP70 ACADVL DDRGK1 ZNF160 GABARAPL1 RAB9A ESYT1

Decreased expression (250):
RPS4Y1, KDM5D, EIF1AY, CASP10, DLGAP5, NUSAP1, S100A7, DUOX2, CDCA4, PBK, SKIC8, CCNA2, KIF20A, SRC, SUB1, PRC1, FZD5, MYCN, NREP, KIF11, MAD2L1, LGALS13, RPS5, ZFP36L2, XPO7,
BIRC5, JCHAIN, HEPH, OIP5, FBXO5, DDX3Y, IFIT1, ANP32E, PRPF4, SPC25, SHCBP1, CRIP1, TMPO, CCNE2, KIF23, FBXO11, YEATS4, ZNF217, LMNB1, CRIP2, DCK, DPYSL3, SEPHS1, HOXC6, DAPK1,
NFYB, ENPP2, USP9Y, TMEM38B, SKP2, FAR2, IDH3A, VRK1, HERC5, NDN, LAMP5, PIP5K1B, CETN2, IMPA2, MAP2K6, RAD51AP1, KCNJ15, GATA6, CHKB, EIF4E, NDC80, L1TD1, ESD, TOP2A, PI3,
PAK1, THAP9-AS1, MCM6, BRCA1, RAD51, STMN1, NMU, OLFM4, MEF2C, MYCL, PNMA8A, CDK1, CCP110, DEFA5, UBE2C, MELK, SDC2, E2F8, AFF1, NAT1, SLC3A1, SET, CHP1, MAB21L2, FKTN,
FST, HMGB2, SMCHD1, ADPRM, NXPE3, FABP1, SLC25A13, LBR, RNF144A, TXNDC9, KIF1B, PRIM1, REG1B, CLCA1, DET1, PDSS1, WFDC1, DNA2, SLC39A14, SEPTIN11, KIF15, HMGA2, IL13RA2, SVIL, LSM6,
PFKL, MYB, ADGRG6, ATAD2, PELI2, WDHD1, PARPBP, HADHA, OLFM1, TPX2, GMDS, VPS28, COQ2, TDP1, PTBP2, GPATCH8, GREB1, DCXR, MSH2, SUMO3, ATP11B, NEIL3, MX2, HLTF, AOC1,
TJP2, TMA16, TTTY15, DIP2C, PTTG1, SERPINF1, RRM2, REV3L, SI, TNFSF13B, MCM10, KIF18B, CYCS, PCNT, ZNF106, KLHL23, BUB1, PRKY, HNRNPD, SOCS5, PTGES3, DEFA6, CCR2, MPHOSPH9, AKR7A2,
CEP55, SLC37A4, DEPTOR, CKAP2, SSX2IP, FGFR3, CDC42EP3, NPC1, SERPINB3, CHEK2, B3GNT2, ASF1B, ATXN1, NCBP1, HLA-DQA1, MORC3, ATP2A2, NUP37, NAAA, RFC5, PLN, CENPE, IFI44, HK2, DACT1,
APPL1, PLK1, LTA4H, VBP1, FRAT2, H2AZ2, PDGFRA, B4GALT6, CARMIL1, VCAM1, ECI2, NEK2, RPA3, POLR3B, ESRP1, AMD1, TBL1XR1, RPA2, TIMM8A, ASH2L, PTCH1, NPR3, USP46, REG3A, PLK4,
PPAT, DEK, CHEK1, RMI1, RGS5, MATR3, SMU1, CHPT1, ECT2, AEBP1, ERI2, DENND1A, CDKN2C, RPS26, MAL, ARMCX5, DVL3, USP1, HMGN5, MARCKSL1, PXMP2, ALMS1, FXN, COL4A6, RBBP4

Link: https://ncbi.nlm.nih.gov/gene/84790
